Gene set: P3H1
Organism: Homo sapiens
Source: Harmonizome dataset CM4AI KOLF21J CRISPRi Gene Perturbation Atlas
Set type: gene perturbation
Association: gene-gene perturbation associations by differential expression of gene A following perturbation of gene B
Measurement: gene expression by RNA-seq
prolyl 3-hydroxylase 1. This gene encodes an enzyme that is a member of the collagen prolyl hydroxylase family. These enzymes are localized to the endoplasmic reticulum and their activity is required for proper collagen synthesis and assembly. Mutations in this gene are associated with osteogenesis imperfecta type VIII. Three alternatively spliced transcript variants encoding different isoforms have been described. Other variants may exist, but their biological validity has not been determined. [provided by RefSeq, Aug 2011] (NCBI Entrez Gene Database, 64175)

Increased expression (232):
RAB44, OR52A5, SPINK6, FGL2, RAX, PCDHB8, PCDHB9, SLC35G5, CASP5, CCNB3, TBX18, SLC46A2, KNG1, ATP13A5, RGS9BP, USH1G, TMPRSS11F, CD274, SELPLG, SLC6A1, CARD18, SLC5A7, SLC26A9, SIRPB2, UMOD,
NDST4, PTGER4, C1orf141, LRRC10B, CPB2, NEUROG3, DRGX, GNG13, NPIPA8, GNRHR, TPSD1, BIRC3, LRRC52, PDE7B, C6orf58, ASB10, SCNN1G, SLC30A2, SSTR5, C19orf67, SPINT3, MEA1, ACTR8, CSNK2A2IP, ALDOB,
AVPR1B, PROP1, SOHLH1, PNLIPRP3, MYH6, RD3, C20orf202, SLC2A7, LOC124905976, ERVW-1, GNGT2, DRC5, WASL-DT, CD8B2, H4C12, MYMK, DNAAF6, ODAPH, CCDC190, ANGPTL8, SQOR, IFIT1B, TRIM31, PDE1B, CXCL16,
ULBP1, CD79A, ACTA1, AMBP, PCDHB11, PTPRH, GGT5, RHOXF2, LYLDT1, INSRR, ABCA8, GATA3, GATA4, CSAG3, DYNAP, TMEM119, TAS1R3, IL7R, GTSF1, CCR3, FOXD1, GOLGA6D, CATIP, PRSS56, TOPAZ1,
CALML6, TBC1D21, TF, ALOX15B, NT5C1B, SUN3, CMPK2, PRTN3, FITM1, DAPL1, RNF222, TRPM1, SOSTDC1, GALNT15, ZNF474, KRT15, HRCT1, C16orf78, NOX1, NANOGNB, ARG1, S100Z, CLRN2, AQP7, EHF,
CPA3, CDH19, EMP1, ODF1, FOXE3, CCL18, IL21R, VWA3B, KCNN4, LHX2, PCDHGA12, PCDHAC2, R3HDML, HRG, EN1, PRSS27, CAMK2A, LRRN4, GOLGA8N, FGF4, ERAP2, EMCN, HMX3, EVPL, SPACA3,
BCL2A1, AMPD1, LGALS14, IFNK, IFITM10, RP1, AKR7A3, GCGR, CACNA2D4, NEUROD4, KCNA1, MNX1, OR6B1, PCDHB14, RASGRP3, CD160, RAB23, CCDC170, SPMIP10, COA6, GTF2IRD2B, ARL14EP, LRRC56, FAM216A, MYB,
SLC22A17, THAP12, SIRT7, PKN1, DYNC2H1, KCNIP2, SEL1L2, NOTUM, BTC, ARFGAP2, MTMR4, CLEC2D, ZNF324B, LIME1, FKBP9, TBX15, SHC2, DISP2, LRRC55, UCHL3, GJA4, SP140, CCAR1, LCN10, VTCN1,
SLC25A38, GOLGA8R, MINAR2, TMEM179B, KCNMA1, DERL2, C2orf68, TST, MRPL51, GLB1, RDH10, TRIM9, SLC2A1, ZNRF3, DENND4B, PLAA, PDE2A, CEP57, LIAS, CEP104, CDK5RAP1, LAGE3, LRRC14, PRELID2, ALG6,
RIC8A, ERLEC1, C15orf40, DECR2, ARHGAP29, RIPOR2, COQ7

Decreased expression (87):
- TRIM50 (tripartite motif containing 50)
- RANBP3L (RAN binding protein 3 like)
- PRB1 (proline rich protein BstNI subfamily 1)
- GPR52 (G protein-coupled receptor 52)
- CX3CL1 (C-X3-C motif chemokine ligand 1)
- CEBPA (CCAAT enhancer binding protein alpha)
- PON3 (paraoxonase 3)
- HES7 (hes family bHLH transcription factor 7)
- EPHX4 (epoxide hydrolase 4)
- FNDC7 (fibronectin type III domain containing 7)
- C11orf87 (chromosome 11 open reading frame 87)
- PSORS1C1 (psoriasis susceptibility 1 candidate 1)
- SEMA7A (semaphorin 7A (JohnMiltonHagen blood group))
- FAM216B (family with sequence similarity 216 member B)
- VWC2L (von Willebrand factor C domain containing 2 like)
- ATOH7 (atonal bHLH transcription factor 7)
- FAM209A (family with sequence similarity 209 member A)
- FAM209B (family with sequence similarity 209 member B)
- IL18R1 (interleukin 18 receptor 1)
- CFAP299 (cilia and flagella associated protein 299)
- KLB (klotho beta)
- SYT15 (synaptotagmin 15)
- TSPAN19 (tetraspanin 19)
- KLHL10 (kelch like family member 10)
- MYOT (myotilin)
- TMEM238L (transmembrane protein 238 like)
- SEMA3G (semaphorin 3G)
- ATP12A (ATPase H+/K+ transporting non-gastric alpha2 subunit)
- ULBP3 (UL16 binding protein 3)
- GDA (guanine deaminase)
- CLASP2 (cytoplasmic linker associated protein 2)
- TMEM106C (transmembrane protein 106C)
- PCDH19 (protocadherin 19)
- VPS13A (vacuolar protein sorting 13 homolog A)
- TCEA2 (transcription elongation factor A2)
- ZBTB7C (zinc finger and BTB domain containing 7C)
- DNMT3A (DNA methyltransferase 3 alpha)
- MSRB3 (methionine sulfoxide reductase B3)
- ITGA4 (integrin subunit alpha 4)
- SEMA5B (semaphorin 5B)
- ARHGEF37 (Rho guanine nucleotide exchange factor 37)
- RAB24 (RAB24, member RAS oncogene family)
- RSL24D1 (ribosomal L24 domain containing 1)
- RPH3A (rabphilin 3A)
- CEL (carboxyl ester lipase)
- CORT (cortistatin)
- DAPK1 (death associated protein kinase 1)
- IFT27 (intraflagellar transport 27)
- P3H1 (prolyl 3-hydroxylase 1)
- IPO13 (importin 13)
- PNP (purine nucleoside phosphorylase)
- SNRPC (small nuclear ribonucleoprotein polypeptide C)
- TIGD6 (tigger transposable element derived 6)
- PCDHA9 (protocadherin alpha 9)
- CRYGS (crystallin gamma S)
- BBS5 (Bardet-Biedl syndrome 5)
- NXPH1 (neurexophilin 1)
- NR1D1 (nuclear receptor subfamily 1 group D member 1)
- CLPX (caseinolytic mitochondrial matrix peptidase chaperone subunit X)
- CES3 (carboxylesterase 3)
- SAMD4B (sterile alpha motif domain containing 4B)
- ARID5A (AT-rich interaction domain 5A)
- SDS (serine dehydratase)
- CPLANE2 (ciliogenesis and planar polarity effector complex subunit 2)
- CEND1 (cell cycle exit and neuronal differentiation 1)
- ING2 (inhibitor of growth family member 2)
- MRTO4 (MRT4 homolog, ribosome maturation factor)
- KCNK5 (potassium two pore domain channel subfamily K member 5)
- FCGBP (Fc gamma binding protein)
- ATCAY (ATCAY kinesin light chain interacting caytaxin)
- CUL9 (cullin 9)
- ARRDC1 (arrestin domain containing 1)
- C1QBP (complement C1q binding protein)
- LSAMP (limbic system associated membrane protein)
- IQCK (IQ motif containing K)
- FBXO46 (F-box protein 46)
- NDN (necdin, MAGE family member)
- FBXO24 (F-box protein 24)
- CRK (CRK proto-oncogene, adaptor protein)
- GFPT2 (glutamine--fructose-6-phosphate transaminase 2)
- LNPK (lunapark, ER junction formation factor)
- HTR3A (5-hydroxytryptamine receptor 3A)
- CDH24 (cadherin 24)
- KIAA1549 (KIAA1549)
- CHRM2 (cholinergic receptor muscarinic 2)
- MRPS26 (mitochondrial ribosomal protein S26)
- PPP1R21 (protein phosphatase 1 regulatory subunit 21)
